Wilk peroxisome localized mrnas encoding, PMC6416162 (Table2)
Homo sapiens, Enrichr library Table Mining of CRISPR Studies

Study: PMC6416162
Set type: hits from tables of published CRISPR screens

Genes (11):
PEX19, PEX14, PEX1, PEX5, GOT1, BEST2, MUL1, MDH1, PEX16, PEX3, SOD1
